Disruption Grin2B Impairs Neurons GSE114685 2
Homo sapiens, Enrichr library RNAseq Automatic GEO Signatures Human

Study: GSE114685
Set type: genes differentially expressed between conditions of a GEO RNA-seq study

Up-regulated or higher (250):
AC097374.2, ADAMTSL1, ADGRE5, AJAP1, AL354822.1, ALCAM, ALMS1, ANLN, ANXA2, APELA, ARHGAP11A, ARHGAP24, ARHGAP25, ARSK, ASPM, ASTE1, ATF7IP, AURKA, B3GALNT1, B3GAT2, BBX, BDKRB2, BHLHA15, BORA, BUB1,
BUB1B, C2orf80, CACNG2, CALCR, CALU, CASZ1, CCDC80, CCK, CCNA2, CCNB1, CDCA2, CDH11, CDK1, CDKN2C, CENPE, CENPF, CEP55, CH17-296N19.1, CHRNA4, CHST14, CITED2, CLSTN2, CNTNAP3, CNTNAP4, COL21A1,
COL5A1, CPAMD8, CPD, CPQ, CRABP2, CREB3L1, CREG1, CRELD1, CRIM1, CSGALNACT1, CSPG4, CSRP1, CTHRC1, CTSZ, CTXN2, CXCL10, CXCL5, DACH1, DEPDC1, DERL3, DIRAS2, DLGAP5, DNAAF19, DNAJA4, DNAJC15,
DPP6, DSP, DYNLT3, ECE1, ECRG4, ECT2, EPHA7, ERAP2, ERICH3, ESPL1, EXT1, EYA1, FAM117A, FAM124A, FANCI, FBLN2, FGF7, FIBIN, FILIP1, FOXB1, FRMPD2B, FRMPD4, FZD7, G2E3, GABRE,
GABRG2, GARIN5A, GUCY1B1, HAS1, HIVEP2, HJURP, HLA-B, HOXA2, HOXB2, HOXB3, HPCAL4, HSPA1L, HSPB6, HSPG2, HTR5A, IAH1, IGSF1, INCENP, ISLR, JAK1, JPH2, KCNK13, KCNN2, KIF11, KIF14,
KIF20A, KIT, KITLG, KNL1, LAPTM4A, LCP1, LGMN, LMAN1, LNPK, LOX, LOXL1, LOXL2, LPCAT2, LRRC10B, MAD2L1, MAGEE2, MASTL, MET, MICOS10-NBL1, MKI67, MLEC, MMP10, MMP14, MNS1, MPZL1,
MUC3A, MYD88, NBL1, NCAPD2, NDNF, NEFH, NEK11, NLRP2, NMRAL1, NPPC, NR2F2, NUCB1, NUSAP1, NWD2, NXPH3, OAS3, OPRK1, PACSIN1, PACSIN3, PAK3, PBK, PCDH11X, PCDH11Y, PCDHGC3, PCSK9,
PHF24, PIEZO2, PLP2, POMK, PRC1, PRSS12, PTPRR, QPCT, RAB20, RCAN3, REC8, RFESD, RGPD8, RIPK4, RLIM, RORB, RP11-111F5.2, RP11-822E23.6, RRM2, S100A10, S100A6, SACK1D, SEC24D, SEMA5A, SERP1,
SERPINA5, SERPINF1, SGIP1, SLC24A3, SLC38A4, SLC39A4, SLC6A11, SLC6A17, SLC8A2, SLIT3, SLITRK5, SMC2, SNAP91, SPRN, ST3GAL6, STK32B, SYN2, SYN3, SYNPR, TACR3, TAF4B, TBX3, TCAF1, THNSL2, THRA,
TICRR, TMEM132C, TNFAIP3, TNFRSF10C, TOP2A, TPM2, TPX2, TRNP1, TSPO, TSPYL5, TTK, TUBB8, TUBB8B, TUSC1, TWIST1, VRK2, WNT10A, WNT6, XKR8, ZC3H6, ZC3HAV1, ZDBF2, ZEB2, ZNF536, ZNF826P

Down-regulated or lower (250):
UCKL1, NPDC1, ZFP42, LY6G6C, FERMT3, ATAD3B, HNRNPA1P54, ZNF528, RP11-468E2.4, EME2, SEC31B, CYP2D8P, NPAS4, MCOLN2, SLC7A9, LIME1, RP11-15G8.1, ATXN7L2, IQCF3, STK17A, MYH14, DMPK, MSTN, LRRC25, DGKZ,
NDP, CCNL1, PPP1R12C, CTC-398G3.6, TEX14BP, FOXD4L4, DHX34, LILRA2, ZC3H11D, TUBE1, TEPSIN, RRN3P1, ABO, WASH6P, PLEKHM1P1, SCARF1, MAPK11, SLC25A29, FAR2P1, ANO8, NXF1, SLC2A11, RP11-793H13.10, POTEF, MS4A6A,
AGAP4, PHC1, C5AR2, KLF2P1, ASPSCR1, FHDC1, EHBP1L1, SCRIB, SPATA46, ARHGEF10L, EDA2R, CDK10, RP11-153I24.5, ANKLE1, STARD3, MAT2A, EMCN, AC093838.4, STRIP2, BTBD19, SMIM31, F2RL3, FSCN2, CSPG4P10, LENG8,
ZNF692, PLA2G4B, CCDC78, NAALADL2, NANOG, CNR2, RHOT2, GBA2, GNB3, ITGA6, DDX11, RP11-385D13.1, BCL6, SULT1A3, MZF1, GPRC5A, COL11A2, LAG3, ULK3, LRCH4, SPIRE2, FABP2, BPIFB1, BPHL, GRIK2,
CCDC88B, CPSF4, ZNF345, HERC2P8, PPIAL4G, HRH4, KLHL3, FRZB, GDPD3, MED15P9, NUGGC, FUT1, LMBR1L, ADAM8, ADAM32, AP1G2, NBPF11, HIP1R, HGFAC, AP4B1, NEDD4, SAG, GRAMD1C, CPT1B, CLK1,
ACRBP, SCRG1, HYPK, FAM219B, NAALAD2, MAS1, PABPN1, PILRB, AF011889.5, SLC6A10P, BRICD5, TMEM78, CPSF1, EGFL8, AC004985.12, TAF1C, PI4KAP1, ZNF276, PACS2, CHKB-CPT1B, PGS1, RPAIN, CALCOCO1, PDE8A, CCNL2,
WDR45, PDE6A, CD3G, NPIPA1, PCBP4, PPIEL, AP000347.4, FCRL5, OSGEP, WNT8B, MAPK12, MRNIP, DDX39B, SPRYD4, MAMDC4, CRX, RP11-749H20.3, FAAH, TAFAZZIN, MICAL1, HEXD, ANKS4B, FBXL6, HDAC1, TPO,
GTPBP6, HMGN1, METTL17, RP11-411B6.6, SRSF5, RP11-17M15.2, ARGLU1, TRH, DMAP1, USHBP1, RING1, NINL, PIGR, CH17-431G21.1, CRHBP, ADAMTS10, PLCG1, IFT27, CLASRP, CROCC, POLR2J3, ABCC5, KLK11, ZNF334, PI4KAP2,
RP11-33O4.2, CLEC7A, UPF3A, CENPT, TRO, ZNF835, CYP4F8, RTEL1-TNFRSF6B, GIGYF1, FOLH1, PTK6, TSEN54, MATCAP1, ADAM1A, KLK2, ZNF251, IKZF3, RP11-1023L17.2, RBM5, AC008686.1, ANKRD13D, EGR1, CEP95, VWCE, ZFHX3,
AGAP6, PCDHGB4, GRAMD4P3, MZB1, ELMO3, LTO1, SLC18A3, BICDL1, SULT1B1, CC2D1A, ACAP3, EYA4, AP002962.1, MAP3K12, STX16-NPEPL1, HERC2P5, TIMM23B, CHST7, NKX1-2, LEAP2, ZNF211, SETD6, CA5A, TRPV3, MPIG6B
